Gene list: FOXD1
Species: Homo sapiens
Database: Harmonizome dataset CM4AI KOLF21J CRISPRi Gene Perturbation Atlas
Description: forkhead box D1. This gene belongs to the forkhead family of transcription factors which are characterized by a distinct forkhead domain. Studies of the orthologous mouse protein indicate that it functions in kidney development by promoting nephron progenitor differentiation, and it also functions in the development of the retina and optic chiasm. It may also regulate inflammatory reactions and prevent autoimmunity. [provided by RefSeq, Apr 2014] (NCBI Entrez Gene Database, 2297)
Set type: gene perturbation
Association: gene-gene perturbation associations by differential expression of gene A following perturbation of gene B
Measurement: gene expression by RNA-seq

Increased expression (218):
NDRG1, MYBPC3, FRMD1, TKTL1, HBA1, LYVE1, FETUB, DMRTC1B, ADH1A, GPR26, HES5, UGT1A8, CFHR5, TPBGL, GJA5, OR5P3, SRMS, CHRNG, MS4A4A, SPINK6, CD163, GIMAP4, ALPK2, PRDM16, TMC3,
HMX1, CRYAA, TDO2, OR6J1, KRTAP5-2, FGF7, CCDC87, ADH6, PTK6, LYZL6, OTUD6A, OR1L8, MS4A15, KHDC3L, PKP1, F2, LRRIQ4, S100A1, PCDHGA12, CIMIP2C, TMEM271, IRAG2, ALDOB, AVPR1A, TTR,
MYL10, ARL14EPL, GATA6, ACE2, H2AC25, MAB21L4, LITAFD, DEFB109B, ZNF593OS, SPAAR, H4C12, EZHIP, TEX55, TERB1, DUSP29, PCDHGC4, ASIC3, SERTAD4, C4orf17, TUBA3D, NKX2-6, PCDHA7, HDC, TMEM229A, LIPC,
KBTBD12, TMPRSS3, TNFRSF18, LRRC72, SAMD11, SASH3, TACR2, APOBEC4, RNF113B, MYH15, NHLRC1, ANXA13, PDILT, PRM1, P2RX2, RAB40AL, KLK15, KLK7, HS3ST6, CPZ, KRT17, PTPN22, CD200R1, VAV1, CMTM2,
IP6K3, OR1B1, LRRC46, ANKS4B, AKNAD1, QNG1, BTNL2, TNR, CST1, CST5, APOC4, EDN3, GRIN1, MRGPRE, CLEC4C, NIM1K, TEX12, PRSS55, AKR7A3, GRAP2, RNF148, ANXA8, OR8J1, WNT2, CEACAM20,
HKDC1, CLEC18B, PASD1, IRX1, CNGB1, FXYD4, C22orf31, ZNF831, GPR150, LRRC74B, TBC1D26, PRR15L, FAM25A, PSORS1C1, CDH22, CLEC1A, DCAF8L2, NKX6-1, SLITRK2, EFCC1, SCN7A, NPSR1, PYDC1, DCHS2, TBC1D31,
CCDC180, GABRA4, ZNF324B, EEF1AKMT3, NLGN1, ZNF70, CLIP2, SEMA7A, RP9, PGCKA1, PKLR, ORM2, SART1, CBX2, RYR2, RIOX1, PPP2R2B, CEP44, BTBD19, SEPTIN11, RNASE1, EFHD1, FMOD, STX3, CABYR,
KANSL1L, NOA1, BCAN, WDR74, RGP1, LDLRAD2, PORCN, TMEM38B, SCN9A, LRRC4C, PNLIPRP2, FXYD6, MEF2D, MTNR1A, EML1, RPF2, GPC1, KLHL18, NRK, FRY, KCNC3, SOX10, PRKCA, BRAT1, WNK3,
SENP3, FCHO1, MRPS9, CEP72, P3H3, IGSF6, HGF, HSD11B1, MAPK15, POLA2, GTF2F1, LRFN2, FLVCR1, TSPYL2, GMPPA, BAALC, ZYG11A, ATE1

Decreased expression (105):
- WLS (Wnt ligand secretion mediator)
- CFAP99 (cilia and flagella associated protein 99)
- PARP15 (poly(ADP-ribose) polymerase family member 15)
- SYTL4 (synaptotagmin like 4)
- KIF1C-AS1 (KIF1C antisense RNA 1)
- VWC2 (von Willebrand factor C domain containing 2)
- CD48 (CD48 molecule)
- CATSPERD (catsper channel auxiliary subunit delta)
- KPNA7 (karyopherin subunit alpha 7)
- NBPF8 (NBPF member 8)
- OR2A12 (olfactory receptor family 2 subfamily A member 12)
- IL15RA (interleukin 15 receptor subunit alpha)
- RBP4 (retinol binding protein 4)
- HORMAD2 (HORMA domain containing 2)
- TRIM72 (tripartite motif containing 72)
- NXPH3 (neurexophilin 3)
- GUCY2D (guanylate cyclase 2D, retinal)
- TBX22 (T-box transcription factor 22)
- MPL (MPL proto-oncogene, thrombopoietin receptor)
- TNFSF9 (TNF superfamily member 9)
- PRSS22 (serine protease 22)
- CYSRT1 (cysteine rich tail 1)
- SCRG1 (stimulator of chondrogenesis 1)
- OOSP1 (oocyte secreted protein 1)
- MYBBP1A (MYB binding protein 1a)
- SAMD5 (sterile alpha motif domain containing 5)
- CHIT1 (chitinase 1)
- LDB3 (LIM domain binding 3)
- VSIR (V-set immunoregulatory receptor)
- VWF (von Willebrand factor)
- PRSS33 (serine protease 33)
- IDI2 (isopentenyl-diphosphate delta isomerase 2)
- MYOCOS (myocilin opposite strand)
- TMEM272 (transmembrane protein 272)
- RAB40B (RAB40B, member RAS oncogene family)
- TMEM130 (transmembrane protein 130)
- FAM107A (family with sequence similarity 107 member A)
- ABCB11 (ATP binding cassette subfamily B member 11)
- ARR3 (arrestin 3)
- TMEM204 (transmembrane protein 204)
- ACKR4 (atypical chemokine receptor 4)
- TRAPPC6B (trafficking protein particle complex subunit 6B)
- UBQLN2 (ubiquilin 2)
- RTL8C (retrotransposon Gag like 8C)
- HCFC2 (host cell factor C2)
- ZEB1 (zinc finger E-box binding homeobox 1)
- NTF4 (neurotrophin 4)
- HAPSTR1 (HUWE1 associated protein modifying stress responses)
- IMMP2L (inner mitochondrial membrane peptidase subunit 2)
- RPP30 (ribonuclease P/MRP subunit p30)
- SLC39A13 (solute carrier family 39 member 13)
- ZNF583 (zinc finger protein 583)
- IRF9 (interferon regulatory factor 9)
- DACT3 (dishevelled binding antagonist of beta catenin 3)
- SLC14A2 (solute carrier family 14 member 2)
- SSUH2 (ssu-2 homolog)
- ZNF597 (zinc finger protein 597)
- SHC2 (SHC adaptor protein 2)
- CCDC127 (coiled-coil domain containing 127)
- VASN (vasorin)
- ATCAY (ATCAY kinesin light chain interacting caytaxin)
- PBX2 (PBX homeobox 2)
- ZC3H6 (zinc finger CCCH-type containing 6)
- TMEM223 (transmembrane protein 223)
- ZNF527 (zinc finger protein 527)
- SUPT4H1 (SPT4 homolog, DSIF elongation factor subunit)
- BCL2L10 (BCL2 like 10)
- GRB2 (growth factor receptor bound protein 2)
- ASAP2 (ArfGAP with SH3 domain, ankyrin repeat and PH domain 2)
- TMEM151B (transmembrane protein 151B)
- PEX14 (peroxisomal biogenesis factor 14)
- BCL9L (BCL9 like)
- ZBED11 (zinc finger BED-type containing 11)
- RBM3 (RNA binding motif protein 3)
- PABPC1L (poly(A) binding protein cytoplasmic 1 like)
- STOML1 (stomatin like 1)
- CFAP210 (cilia and flagella associated protein 210)
- AFF4 (ALF transcription elongation factor 4)
- MARCHF7 (membrane associated ring-CH-type finger 7)
- CALY (calcyon neuron specific vesicular protein)
- JHY (junctional cadherin complex regulator)
- SLC50A1 (solute carrier family 50 member 1)
- CYP2B6 (cytochrome P450 family 2 subfamily B member 6)
- NCR3LG1 (natural killer cell cytotoxicity receptor 3 ligand 1)
- RNASEH2B (ribonuclease H2 subunit B)
- ZNRF1 (zinc and ring finger 1)
- VARS1 (valyl-tRNA synthetase 1)
- C2CD2L (C2CD2 like)
- PDZD9 (PDZ domain containing 9)
- HSPB2 (heat shock protein family B (small) member 2)
- BRINP2 (BMP/retinoic acid inducible neural specific 2)
- YBX1 (Y-box binding protein 1)
- HMCN1 (hemicentin 1)
- PUM3 (pumilio RNA binding family member 3)
- CDC25A (cell division cycle 25A)
- ZBTB20 (zinc finger and BTB domain containing 20)
- IFIT1 (interferon induced protein with tetratricopeptide repeats 1)
- LIPG (lipase G, endothelial type)
- CATSPERB (catsper channel auxiliary subunit beta)
- PTAR1 (protein prenyltransferase alpha subunit repeat containing 1)
- LNP1 (leukemia NUP98 fusion partner 1)
- MLLT10 (MLLT10 histone lysine methyltransferase DOT1L cofactor)
- RFC5 (replication factor C subunit 5)
- SPATC1L (spermatogenesis and centriole associated 1 like)
- VSTM4 (V-set and transmembrane domain containing 4)
